Set: Niclosamide (olamine)_NCI-H2122
Species: Homo sapiens
Database: Harmonizome dataset Tahoe Therapeutics Tahoe 100M Perturbation Atlas
Description: Niclosamide (olamine) perturbation in NCI-H2122 cell line (Tahoe Therapeutics)
Set type: drug perturbation
Association: gene-drug perturbation associations by differential expression of gene following drug perturbation
Measurement: gene expression by RNA-seq

Increased expression (100):
P4HB, EEF2, PTMA, DTNA, GRB10, PTK2, TRA2A, TMSB10, PSD3, TPT1, P4HA1, RPL19, VIM, FAM13A, RPL11, RORA, CTNND1, HNRNPA2B1, RBM39, CDH11, MATR3, ASPH, RNF19A, MT2A, RPS12,
MDM2, GOLGB1, YTHDC1, RAB1A, ARID4B, AGAP1, B2M, APP, MARK3, OGA, KTN1, RPLP1, CCNY, SEC31A, UBC, MACF1, MBNL2, ABL2, MSI2, RPS11, CTNNA1, RPL7, BIRC6, PKM, RIOK3,
BBX, TNRC6A, SLC2A3, GOLGA4, SQSTM1, SCD, NAV2, CLTC, BCLAF1, KMT2C, PDE10A, EIF4A2, PLEC, MAP2K1, LIMCH1, FAT1, SMG1, DDX17, RPL36, TRIP12, FHIP1A, RERE, PABPC1, RPS8, NUMB,
YEATS2, ANKRD11, MYH9, HSPA5, JMJD1C, SFTPA2, IQGAP1, DCBLD2, OSBPL8, TFG, HLA-A, YBX3, LOC112694756, RPS3, AK1, SMURF2, PRRC2C, DSCAM, EPS8, SLC7A11, HERC4, GPRC5A, RPS19, PDIA3, SPAG9

Decreased expression (100):
- PDE4D (phosphodiesterase 4D)
- MYO1E (myosin IE)
- NDRG1 (N-myc downstream regulated 1)
- KYNU (kynureninase)
- MAST4 (microtubule associated serine/threonine kinase family member 4)
- IGF2 (insulin like growth factor 2)
- KRT17 (keratin 17)
- LAMB3 (laminin subunit beta 3)
- ANXA2 (annexin A2)
- IFIT2 (interferon induced protein with tetratricopeptide repeats 2)
- PTPN12 (protein tyrosine phosphatase non-receptor type 12)
- ITGB1 (integrin subunit beta 1)
- MYCBP2 (MYC binding protein 2)
- NKD1 (NKD inhibitor of Wnt signaling pathway 1)
- OSMR (oncostatin M receptor)
- AKAP13 (A-kinase anchoring protein 13)
- ELL2 (elongation factor for RNA polymerase II 2)
- ERRFI1 (ERBB receptor feedback inhibitor 1)
- MCTP1 (multiple C2 and transmembrane domain containing 1)
- BTG1 (BTG anti-proliferation factor 1)
- DDX60 (DExD/H-box helicase 60)
- ATP2C2 (ATPase secretory pathway Ca2+ transporting 2)
- MCTP2 (multiple C2 and transmembrane domain containing 2)
- NUFIP2 (nuclear FMR1 interacting protein 2)
- PHLDB2 (pleckstrin homology like domain family B member 2)
- IMMP2L (inner mitochondrial membrane peptidase subunit 2)
- TEAD1 (TEA domain transcription factor 1)
- STC1 (stanniocalcin 1)
- ATOSA (atos homolog A)
- ANXA1 (annexin A1)
- SEMA3C (semaphorin 3C)
- MBD5 (methyl-CpG binding domain protein 5)
- INPP4B (inositol polyphosphate-4-phosphatase type II B)
- ABI1 (abl interactor 1)
- FMN1 (formin 1)
- MAML2 (mastermind like transcriptional coactivator 2)
- SF3B1 (splicing factor 3b subunit 1)
- EZR (ezrin)
- ATXN1 (ataxin 1)
- IFIT3 (interferon induced protein with tetratricopeptide repeats 3)
- MREG (melanoregulin)
- SIPA1L3 (signal induced proliferation associated 1 like 3)
- ABHD17C (abhydrolase domain containing 17C, depalmitoylase)
- TRIO (trio Rho guanine nucleotide exchange factor)
- FBXO11 (F-box protein 11)
- PARD3 (par-3 family cell polarity regulator)
- VCL (vinculin)
- MAP3K20 (mitogen-activated protein kinase kinase kinase 20)
- LAMA4 (laminin subunit alpha 4)
- B4GALT5 (beta-1,4-galactosyltransferase 5)
- ITGA2 (integrin subunit alpha 2)
- RUNX1 (RUNX family transcription factor 1)
- CNOT2 (CCR4-NOT transcription complex subunit 2)
- ROBO2 (roundabout guidance receptor 2)
- PLOD2 (procollagen-lysine,2-oxoglutarate 5-dioxygenase 2)
- TPM4 (tropomyosin 4)
- ETS2 (ETS proto-oncogene 2, transcription factor)
- EXT1 (exostosin glycosyltransferase 1)
- MACC1 (MET transcriptional regulator MACC1)
- CBFA2T2 (CBFA2/RUNX1 partner transcriptional co-repressor 2)
- PTPN14 (protein tyrosine phosphatase non-receptor type 14)
- SERPINE1 (serpin family E member 1)
- KLF5 (KLF transcription factor 5)
- EIF3A (eukaryotic translation initiation factor 3 subunit A)
- MAP4 (microtubule associated protein 4)
- PPP1R12A (protein phosphatase 1 regulatory subunit 12A)
- IGF1R (insulin like growth factor 1 receptor)
- AKAP12 (A-kinase anchoring protein 12)
- MXD1 (MAX dimerization protein 1)
- RPTOR (regulatory associated protein of MTOR complex 1)
- HMGA2 (high mobility group AT-hook 2)
- MCL1 (MCL1 apoptosis regulator, BCL2 family member)
- PPFIA1 (PPFI scaffold protein A1)
- RPS24 (ribosomal protein S24)
- SHB (SH2 domain containing adaptor protein B)
- TTC17 (tetratricopeptide repeat domain 17)
- MINDY2 (MINDY lysine 48 deubiquitinase 2)
- SIPA1L1 (signal induced proliferation associated 1 like 1)
- CEMIP (cell migration inducing hyaluronidase 1)
- CLINT1 (clathrin interactor 1)
- BACE2 (beta-secretase 2)
- DIAPH2 (diaphanous related formin 2)
- MDM4 (MDM4 regulator of p53)
- ACTN4 (actinin alpha 4)
- SVIL (supervillin)
- ZC3H11A (zinc finger CCCH-type containing 11A)
- SYNE2 (spectrin repeat containing nuclear envelope protein 2)
- UBE2E3 (ubiquitin conjugating enzyme E2 E3)
- FBF1 (Fas binding factor 1)
- SCAF11 (SR-related CTD associated factor 11)
- EXOC4 (exocyst complex component 4)
- PRPF40A (pre-mRNA processing factor 40A)
- DOCK5 (dedicator of cytokinesis 5)
- RABGEF1 (RAB guanine nucleotide exchange factor 1)
- SH3KBP1 (SH3 domain containing kinase binding protein 1)
- RIGI (RNA sensor RIG-I)
- RPL34 (ribosomal protein L34)
- DOCK4 (dedicator of cytokinesis 4)
- PNISR (PNN interacting serine and arginine rich protein)
- BPTF (bromodomain PHD finger transcription factor)
